cyclopentolate
Homo sapiens, DSigDB

Evidence: expression signature from Connectivity Map microarrays

Down in HL60 cells (3):
ATXN7L3B, LINC00273, WSB1

Down in PC3 cells (5):
- CTSZ (cathepsin Z)
- HIRA (histone cell cycle regulator)
- KIFC1 (kinesin family member C1)
- PPP3R1 (protein phosphatase 3 regulatory subunit B, alpha)
- RCC1 (regulator of chromosome condensation 1)

Up in PC3 cells (1):
APP
